LJP006 PC3 24H-Y-39983-1.11
Homo sapiens, Enrichr library LINCS L1000 Chem Pert

Set type: genes differentially expressed after treatment with a drug or compound
Resource: https://clue.io/

Up-regulated or higher (63):
- ABCC3 (ATP binding cassette subfamily C member 3)
- SST (somatostatin)
- SUB1 (SUB1 regulator of transcription)
- NIBAN1 (niban apoptosis regulator 1)
- SCRG1 (stimulator of chondrogenesis 1)
- LGALS8 (galectin 8)
- GRIA2 (glutamate ionotropic receptor AMPA type subunit 2)
- GSDME (gasdermin E)
- EFEMP1 (EGF-like fibulin extracellular matrix protein 1)
- TP53 (tumor protein p53)
- PDGFC (platelet derived growth factor C)
- STC2 (stanniocalcin 2)
- TRH (thyrotropin releasing hormone)
- EML3 (EMAP like 3)
- GPX3 (glutathione peroxidase 3)
- RELB (RELB proto-oncogene, NF-kB subunit)
- CFB (complement factor B)
- HLA-DMA (major histocompatibility complex, class II, DM alpha)
- CDK6 (cyclin dependent kinase 6)
- SOD2 (superoxide dismutase 2)
- VAV3 (vav guanine nucleotide exchange factor 3)
- SDC2 (syndecan 2)
- GLS (glutaminase)
- CCL5 (C-C motif chemokine ligand 5)
- FOXD1 (forkhead box D1)
- NOS3 (nitric oxide synthase 3)
- CA12 (carbonic anhydrase 12)
- HLA-DQA1 (major histocompatibility complex, class II, DQ alpha 1)
- CNOT4 (CCR4-NOT transcription complex subunit 4)
- NR3C1 (nuclear receptor subfamily 3 group C member 1)
- LBH (LBH regulator of Wnt signaling pathway)
- SULT1C2 (sulfotransferase family 1C member 2)
- BECN1 (beclin 1)
- C3 (complement C3)
- NUPR1 (nuclear protein 1, transcriptional regulator)
- CCL20 (C-C motif chemokine ligand 20)
- CAP2 (cyclase associated actin cytoskeleton regulatory protein 2)
- HLA-DQB1 (major histocompatibility complex, class II, DQ beta 1)
- TFF3 (trefoil factor 3)
- PRUNE1 (prune exopolyphosphatase 1)
- FAS (Fas cell surface death receptor)
- GAGE3
- MKNK1 (MAPK interacting serine/threonine kinase 1)
- CST1 (cystatin SN)
- SLC11A2 (solute carrier family 11 member 2)
- SIAH2 (siah E3 ubiquitin protein ligase 2)
- TPD52L1 (TPD52 like 1)
- RETREG1 (reticulophagy regulator 1)
- SERPINB3 (serpin family B member 3)
- PAX8 (paired box 8)
- IL32 (interleukin 32)
- TCF4 (transcription factor 4)
- WT1 (WT1 transcription factor)
- PLA2G2A (phospholipase A2 group IIA)
- ALDH2 (aldehyde dehydrogenase 2 family member)
- UCHL1 (ubiquitin C-terminal hydrolase L1)
- IFITM1 (interferon induced transmembrane protein 1)
- C1S (complement C1s)
- OPTN (optineurin)
- SFRP4 (secreted frizzled related protein 4)
- SYNGR3 (synaptogyrin 3)
- TM4SF1 (transmembrane 4 L six family member 1)
- PIP4K2B (phosphatidylinositol-5-phosphate 4-kinase type 2 beta)

Down-regulated or lower (56):
TACSTD2, S100A12, SERPINB2, CAST, CD24, TMSB15A, PSCA, FBP1, CRABP2, TES, CAB39, CEMIP2, PLXNB2, CXADR, CKAP4, PLIN2, MNDA, TPBG, CEACAM6, CDH1, CD55, ARG1, CRELD2, MFAP5, CRISP3,
TUBB2A, EAF2, LRRFIP1, RNASE3, TSPYL5, INSR, BEX1, EPCAM, MAFF, CLC, HPGD, FLNA, ZDHHC6, HBB, OSBPL10, STK10, PRG2, HES1, JMJD6, SDC1, EDNRB, PTTG1IP, CRYBG1, PDE4B, MYH10,
HNRNPH3, KLF4, YME1L1, MARCKS, KRT19, SRSF2
